BA-68-FJ41_0.1uM
Homo sapiens, Harmonizome dataset NIBR DRUG-seq U2OS MoA Box Gene Expression Profiles

Dose=0.1uM, 8-(1H-indol-4-yl)-2,6-bis((3R)-3-methylmorpholin-4-yl)-7H-purine, FRAP1) Inhibitors;Mammalian Target of Rapamycin (mTOR targeting MTOR (Novartis, 60148794)

Link: https://pubchem.ncbi.nlm.nih.gov/compound/60148794
Set type: drug perturbation
Association: gene-drug perturbation associations by differential expression of gene following drug perturbation
Measurement: gene expression by RNA-seq

Increased expression (120):
- RPL38 (ribosomal protein L38)
- C19orf33 (chromosome 19 open reading frame 33)
- TAGLN (transgelin)
- RPL18 (ribosomal protein L18)
- MT2A (metallothionein 2A)
- TIMP1 (TIMP metallopeptidase inhibitor 1)
- RPL18A (ribosomal protein L18a)
- RPS11 (ribosomal protein S11)
- RPL37A (ribosomal protein L37a)
- VPS28 (VPS28 subunit of ESCRT-I)
- RPL36 (ribosomal protein L36)
- RPLP2 (ribosomal protein lateral stalk subunit P2)
- MYL6 (myosin light chain 6)
- RPS5 (ribosomal protein S5)
- RPS27 (ribosomal protein S27)
- ROMO1 (reactive oxygen species modulator 1)
- RPS21 (ribosomal protein S21)
- RPL35A (ribosomal protein L35a)
- RPLP1 (ribosomal protein lateral stalk subunit P1)
- RPS15 (ribosomal protein S15)
- UBC (ubiquitin C)
- RPS29 (ribosomal protein S29)
- FAU (FAU ubiquitin like and ribosomal protein S30 fusion)
- RPL37 (ribosomal protein L37)
- UBB (ubiquitin B)
- MT1E (metallothionein 1E)
- RPS14 (ribosomal protein S14)
- COX8A (cytochrome c oxidase subunit 8A)
- ATOX1 (antioxidant 1 copper chaperone)
- KRT17 (keratin 17)
- MDK (midkine)
- NDUFA11 (NADH:ubiquinone oxidoreductase subunit A11)
- TSTD1 (thiosulfate sulfurtransferase like domain containing 1)
- RPS3 (ribosomal protein S3)
- RPL19 (ribosomal protein L19)
- RPS16 (ribosomal protein S16)
- MZT2A (mitotic spindle organizing protein 2A)
- RPL13A (ribosomal protein L13a)
- S100A6 (S100 calcium binding protein A6)
- RPS10 (ribosomal protein S10)
- SNRPD2 (small nuclear ribonucleoprotein D2 polypeptide)
- NNMT (nicotinamide N-methyltransferase)
- FIS1 (fission, mitochondrial 1)
- C12orf57 (chromosome 12 open reading frame 57)
- DDTL (D-dopachrome tautomerase like)
- IFITM3 (interferon induced transmembrane protein 3)
- IMPDH2 (inosine monophosphate dehydrogenase 2)
- COX6B1 (cytochrome c oxidase subunit 6B1)
- PHPT1 (phosphohistidine phosphatase 1)
- FES (FES proto-oncogene, tyrosine kinase)
- RPL28 (ribosomal protein L28)
- BOLA2B (bolA family member 2B)
- GSTP1 (glutathione S-transferase pi 1)
- NDUFA13 (NADH:ubiquinone oxidoreductase subunit A13)
- CST3 (cystatin C)
- RPL31 (ribosomal protein L31)
- COMMD4 (COMM domain containing 4)
- SNRPB (small nuclear ribonucleoprotein polypeptides B and B1)
- CDC20 (cell division cycle 20)
- EIF5AL1 (eukaryotic translation initiation factor 5A like 1)
- SSR4 (signal sequence receptor subunit 4)
- NAA38 (N-alpha-acetyltransferase 38, NatC auxiliary subunit)
- RPS19 (ribosomal protein S19)
- SCAND1 (SCAN domain containing 1)
- RPS9 (ribosomal protein S9)
- UQCR11 (ubiquinol-cytochrome c reductase, complex III subunit XI)
- RPL34 (ribosomal protein L34)
- RPS15A (ribosomal protein S15a)
- TNNI3 (troponin I3, cardiac type)
- RPS7 (ribosomal protein S7)
- MZT2B (mitotic spindle organizing protein 2B)
- LSM7 (LSM7 homolog, U6 small nuclear RNA and mRNA degradation associated)
- IL18 (interleukin 18)
- TIMM17B (translocase of inner mitochondrial membrane 17B)
- HSPB1 (heat shock protein family B (small) member 1)
- TXNRD2 (thioredoxin reductase 2)
- CCNI (cyclin I)
- RPL35 (ribosomal protein L35)
- NF2 (NF2, moesin-ezrin-radixin like (MERLIN) tumor suppressor)
- PIH1D1 (PIH1 domain containing 1)
- TUFM (Tu translation elongation factor, mitochondrial)
- CLVS1 (clavesin 1)
- RPL22L1 (ribosomal protein L22 like 1)
- FASTKD4 (FASTK mitochondrial RNA regulator 4)
- EIF3G (eukaryotic translation initiation factor 3 subunit G)
- RPS28 (ribosomal protein S28)
- ANXA2 (annexin A2)
- BOP1 (BOP1 ribosomal biogenesis factor)
- ETHE1 (ETHE1 persulfide dioxygenase)
- UBA52 (ubiquitin A-52 residue ribosomal protein fusion product 1)
- NDUFA3 (NADH:ubiquinone oxidoreductase subunit A3)
- UBXN1 (UBX domain protein 1)
- POLR2L (RNA polymerase II, I and III subunit L)
- DPM3 (dolichyl-phosphate mannosyltransferase subunit 3, regulatory)
- MRPL14 (mitochondrial ribosomal protein L14)
- GSDMD (gasdermin D)
- TSPO (translocator protein)
- MICOS13 (mitochondrial contact site and cristae organizing system subunit 13)
- MCM7 (minichromosome maintenance complex component 7)
- TRAP1 (TNF receptor associated protein 1)
- KISS1 (KiSS-1 metastasis suppressor)
- DDRGK1 (DDRGK domain containing 1)
- CARHSP1 (calcium regulated heat stable protein 1)
- DOK7 (docking protein 7)
- MYL12B (myosin light chain 12B)
- RPL15 (ribosomal protein L15)
- PHB2 (prohibitin 2)
- RPL27 (ribosomal protein L27)
- YDJC (YdjC chitooligosaccharide deacetylase homolog)
- KLHDC3 (kelch domain containing 3)
- HMGA1 (high mobility group AT-hook 1)
- DTYMK (deoxythymidylate kinase)
- PFN1 (profilin 1)
- ZNF90 (zinc finger protein 90)
- NDUFB7 (NADH:ubiquinone oxidoreductase subunit B7)
- FUOM (fucose mutarotase)
- AXL (AXL receptor tyrosine kinase)
- PPIB (peptidylprolyl isomerase B)
- TNFRSF12A (TNF receptor superfamily member 12A)
- MAGED1 (MAGE family member D1)

Decreased expression (29):
FKBP9 ACO2 DDIT4 SUMO2 MTHFD2 COTL1 CDS2 MSMO1 ALDH9A1 ADNP2 SLC39A14 GGA3 ARPC2 TMSB4X MCM3 RRM2 PSPH TIMP3 GRB10 NF1 MN1 PGK1 SMARCA4 MAGEA3 RHOA
TRIM6-TRIM34 ARPC1A SFR1 PHLDA1
